Gene set: BRD-K21165668_-666_MCF7_24.0_h_10.0_um
Species: Homo sapiens
Database: Harmonizome dataset LINCS L1000 CMAP Signatures of Differentially Expressed Genes for Small Molecules
Set type: small molecule perturbation
Association: gene-small molecule associations by differential expression of gene following small molecule perturbation
Measurement: gene expression by L1000 assay

Increased expression (34):
NEAT1, OLFM4, DPP4, EZR, IQGAP1, PKP2, GATM, ADM, VEGFA, SPRY1, PLA2G2A, CPA3, PLVAP, FHL1, 1060P11.3, IFI27, GJA1, RCAN2, RGS16, PERP, DAB2, SERPINA1, COLEC12, H2BC8, VIM,
TXNIP, GLUL, STC1, MAP7, HLA-DQA1, H1-2, SGK1, CHGB, RNF128

Decreased expression (26):
- ALCAM (activated leukocyte cell adhesion molecule)
- ARMCX6 (armadillo repeat containing X-linked 6)
- BAZ1A (bromodomain adjacent to zinc finger domain 1A)
- BDH1 (3-hydroxybutyrate dehydrogenase 1)
- BIRC5 (baculoviral IAP repeat containing 5)
- BUB1 (BUB1 mitotic checkpoint serine/threonine kinase)
- CCNA2 (cyclin A2)
- CDKN1C (cyclin dependent kinase inhibitor 1C)
- CX3CR1 (C-X3-C motif chemokine receptor 1)
- EAPP (E2F associated phosphoprotein)
- GGCX (gamma-glutamyl carboxylase)
- HLTF (helicase like transcription factor)
- HSPB8 (heat shock protein family B (small) member 8)
- KIF2C (kinesin family member 2C)
- NOLC1 (nucleolar and coiled-body phosphoprotein 1)
- NQO1 (NAD(P)H quinone dehydrogenase 1)
- PARP2 (poly(ADP-ribose) polymerase 2)
- PIR (pirin)
- PLAC8 (placenta associated 8)
- POLR2I (RNA polymerase II subunit I)
- PPIG (peptidylprolyl isomerase G)
- PRKCD (protein kinase C delta)
- SELENOW (selenoprotein W)
- SNRPE (small nuclear ribonucleoprotein polypeptide E)
- SUV39H1 (SUV39H1 histone lysine methyltransferase)
- TOP2A (DNA topoisomerase II alpha)
